# Naive Primed Pluripotent States GSE93241 5

Organism: Homo sapiens
Source: Enrichr library RNAseq Automatic GEO Signatures Human
Set type: genes differentially expressed between conditions of a GEO RNA-seq study

Up-regulated or higher (250):
AC007325.2 AC007326.1 AC016577.1 ACTG2 AFDN ALCAM AMOT APCDD1 APLNR APOA1 ARHGEF10L ARMCX6 ARX ASPA ATP6V0A4 B3GNT7 BATF3 BCAM BCAT2 BMP7 BSPRY BST2 BTBD2 C11orf96 CCNI2
CD48 CD99 CDC14B CDH2 CDX1 CELF2 CERS4 CHST11 CIMAP3 CLEC2L CLXN CNR1 COL18A1 COL26A1 CORO1B CPLX2 CRABP2 CRISPLD1 CST3 CTXN1 CYB5D2 DACT1 DBN1 DCLK1 DCTD
DEPP1 DET1 DHCR24 DHRS3 DHRS4 DKK1 DOK6 DPYSL3 DUSP10 ECHDC1 EFNA1 ELAVL2 EMC10 ENTPD8 EPHX2 EYA1 FAAH FANCF FGF18 FGF8 FGFR1 FLOT1 FLOT2 FLRT3 FOXD3
FOXO1 FST FZD10 GADD45G GALNT11 GGT1 GNAZ GPC4 GPRC5A GRID2 GSR GSTA4 GSTP1 GYG2 GYPC HAND1 HAPLN1 HAS2 HDAC9 HGSNAT HLA-DQB1 ID2 IDH2 IER3 IGDCC3
IGF1R IGFBPL1 IRF8 JAG1 JOSD2 KANK1 KCTD15 KLF12 KLHDC10 KLHL15 KRT18 KRT19 LBH LDB2 LGALS12 LMF1 LMO7 LRRC37A11P LRRN1 LRRTM4 LYPD1 LYPD6B MACROH2A1 MACROH2A2 MAGEB17
MAGI2 MAP1B MARCKS MBNL3 MCRIP1 MEF2A MEIS2 MEX3B MFAP3L MFGE8 MMP15 MSRB2 MTUS1 MVP MXD4 MXRA7 MYEF2 MYL9 NCOA5 NEXN NNAT NREP NRG3 NRIP1 NTM
OLFML3 PARVA PCSK1 PCSK9 PCYT1B PDE4D PECAM1 PFKP PGM1 PHLDA1 PLAAT3 PLAAT5 PLCL2 PLEKHO1 PODXL PON2 PPP1R1A PPP1R3B PRLR PSEN2 PSKH1 PXDC1 QPRT RAB11FIP4 RASGRF2
RASGRP1 RHOXF1P3 RNASE1 RNASET2 RNF144A ROBO1 RP11-308D16.2 RPRM RTN2 SACK1F SAMD11 SCML4 SCUBE2 SELENOP SEPTIN6 SH3KBP1 SHB SIK2 SLC16A2 SLC16A4 SLC1A2 SLC52A3 SLC6A17 SLCO1A2 SMIM3
SMS SMTNL2 SNCG SOCS3 SOX11 SP5 SPATS2L SPP1 SSBP2 SSXP10 ST3GAL6 ST7 STEAP3 STK39 SUMF1 SYNJ2 TAGLN TAGLN3 TBL1X TBXT TCN2 TGIF2 TIGD5 TLNRD1 TM7SF2
TMEM64 TMOD1 TMSB4X TNNT1 TRAPPC6A TRIB2 TRIM21 TRIOBP TSGA10IP TUBA1A TYSND1 UBE2E3 UNC93A URGCP VASP VGLL3 VSTM2B WWC3 YAF2 ZDHHC24 ZFHX3 ZIC3 ZMYND11 ZNF660 ZNF775

Down-regulated or lower (250):
AC027612.6, AC073333.1, AC078899.3, AC109486.1, ACP5, ADM, AEBP2, AKAP3, ALDOC, ALKBH1, ALPG, ALPP, ARG2, ARHGEF25, ASMTL, ASNS, ATAD3B, ATCAY, ATP1A3, ATP8B3, BHMT2, BRDT, CARS1, CBR1, CCL28,
CCR8, CD70, CDC42EP5, CFAP251, CHST4, CR1L, CREBL2, CSTF2, CTC-260E6.9, CTD-2554C21.2, CTH, CTSB, DDIT3, DDIT4, DDX43, DEPTOR, DKC1, DNAJA4, DNASE2, DNMT3L, DYNC2H1, DZIP1, EGLN3, EHHADH, EIF4EBP1,
ELF3, ENDOD1, ERCC6L, EXOC3L1, FAM151A, FCGBP, FDXR, FGF4, FOXA3, FOXR2, FRG1FP, FRG1HP, FSD1, FSTL5, FXYD4, GARS1, GCH1, GCM1, GDPD1, GDPD2, GFPT1, GMPR2, GOLGA7B, GPNMB, GPR176,
GTF2H3, HCAR1, HCLS1, HDGFL1, HEATR5A, HERPUD1, HORMAD1, HOXC11, HOXD9, HPSE, HSD17B6, HSPA12B, HSPA1B, HSPA2, HVCN1, HYAL4, HYAL6P, ICA1L, IL27RA, IL32, ILRUN, IRX3, ITGAM, KCNH5, KHDC1L,
KHDC3L, KIF17, KLF17, KLF3, KLF4, LAMB3, LCP1, LGALS3, LHX8, LIM2, LIPH, LRRC25, LUZP4, LVRN, MAGEB2, MAP7D3, MARCHF11, MCL1, MKRN4P, MLKL, MPP2, MYO1G, NANOG, NCBP2, NECTIN4,
NEFH, NLGN4X, NLRP2, NLRP4, NOC2L, NUP155, NUPR1, OOEP, OSMR, P3H3, PCK2, PER3, PGM2L1, PHGDH, PIK3R5, PJA1, PLCG2, PNMA8A, PNP, PNPO, POF1B, PPP1R16B, PROCR, PROM1, PSAT1,
PSME4, PTGES, PYGL, QNG1, RCBTB1, RCN3, RP11-347H15.5, RP11-61N20.3, RTBDN, S100A11, SENP2, SHMT2, SLC12A3, SLC16A3, SLC25A33, SLC39A14, SLC4A7, SLC5A5, SLFN13, SNX21, SOAT1, SPART, SPATA22, SPIC, STC2,
STXBP5L, SYCE1, SYCP3, TAF4B, TEC, TGFBR3, THEMIS2, TIGAR, TMEM154, TNFRSF8, TPTE, TRH, TRPV3, TTC38, UBR3, ULBP1, ULBP2, UPP1, VAMP3, VLDLR, VN1R87P, WARS1, WASHC2A, WNT10B, ZFP3,
ZFP57, ZNF208, ZNF229, ZNF257, ZNF354C, ZNF454, ZNF473, ZNF485, ZNF486, ZNF492, ZNF501, ZNF506, ZNF528, ZNF534, ZNF542P, ZNF559, ZNF560, ZNF568, ZNF571, ZNF578, ZNF585B, ZNF595, ZNF607, ZNF610, ZNF626,
ZNF676, ZNF677, ZNF680, ZNF682, ZNF723, ZNF727, ZNF728, ZNF729, ZNF732, ZNF736, ZNF737, ZNF781, ZNF788P, ZNF826P, ZNF829, ZNF844, ZNF849P, ZNF875, ZNF876P, ZNF878, ZNF880, ZNF90, ZNF93, ZNF98, ZNF99

Study: GSE93241
